Organism: Homo sapiens
Source: Harmonizome dataset CMAP Signatures of Differentially Expressed Genes for Small Molecules
Set type: small molecule perturbation
Association: gene-small molecule associations by differential expression of gene following small molecule perturbation
Measurement: gene expression by microarray

Increased expression (99):
- ADCK2 (aarF domain containing kinase 2)
- AHNAK (AHNAK nucleoprotein)
- AKR1B10 (aldo-keto reductase family 1 member B10)
- AKT2 (AKT serine/threonine kinase 2)
- AMPH (amphiphysin)
- ANGPT4 (angiopoietin 4)
- APOL3 (apolipoprotein L3)
- APP (amyloid beta precursor protein)
- ARMCX4 (armadillo repeat containing X-linked 4)
- ATP8A2 (ATPase phospholipid transporting 8A2)
- BCL2L10 (BCL2 like 10)
- C11orf21 (chromosome 11 open reading frame 21)
- CAMK1D (calcium/calmodulin dependent protein kinase ID)
- CAV2 (caveolin 2)
- CCR8 (C-C motif chemokine receptor 8)
- CDK13 (cyclin dependent kinase 13)
- CENPO (centromere protein O)
- CHAC1 (ChaC glutathione specific gamma-glutamylcyclotransferase 1)
- CLSTN3 (calsyntenin 3)
- COL16A1 (collagen type XVI alpha 1 chain)
- COLEC12 (collectin subfamily member 12)
- DDIT3 (DNA damage inducible transcript 3)
- DDX60 (DExD/H-box helicase 60)
- DNAI7 (dynein axonemal intermediate chain 7)
- EFEMP2 (EGF-like fibulin extracellular matrix protein 2)
- EPHA3 (EPH receptor A3)
- ERG28 (ergosterol biosynthesis 28 homolog)
- ERN2 (endoplasmic reticulum to nucleus signaling 2)
- ESR1 (estrogen receptor 1)
- FH (fumarate hydratase)
- FNDC3A (fibronectin type III domain containing 3A)
- FOSL2 (FOS like 2, AP-1 transcription factor subunit)
- FUT3 (fucosyltransferase 3 (Lewis blood group))
- GAP43 (growth associated protein 43)
- GDPD2 (glycerophosphodiester phosphodiesterase domain containing 2)
- H1-5 (H1.5 linker histone, cluster member)
- H2BC15 (H2B clustered histone 15)
- H4C4 (H4 clustered histone 4)
- HCN4 (hyperpolarization activated cyclic nucleotide gated potassium channel 4)
- HFE (homeostatic iron regulator)
- HGF (hepatocyte growth factor)
- HIPK3 (homeodomain interacting protein kinase 3)
- IFNA14 (interferon alpha 14)
- INHBE (inhibin subunit beta E)
- INPP5B (inositol polyphosphate-5-phosphatase B)
- ITGB3 (integrin subunit beta 3)
- KCTD17 (potassium channel tetramerization domain containing 17)
- KIAA1661
- KRTAP1-1 (keratin associated protein 1-1)
- LARP7 (La ribonucleoprotein 7, transcriptional regulator)
- MATN1 (matrilin 1)
- MIER2 (MIER family member 2)
- MS4A6A (membrane spanning 4-domains A6A)
- MSL3 (MSL complex subunit 3)
- MYF5 (myogenic factor 5)
- NBR2 (neighbor of BRCA1 lncRNA 2)
- NOVA2 (NOVA alternative splicing regulator 2)
- NR3C1 (nuclear receptor subfamily 3 group C member 1)
- NUPR1 (nuclear protein 1, transcriptional regulator)
- OAS2 (2'-5'-oligoadenylate synthetase 2)
- ODAD2 (outer dynein arm docking complex subunit 2)
- OSBPL10 (oxysterol binding protein like 10)
- PCDHB6 (protocadherin beta 6)
- PHLDB1 (pleckstrin homology like domain family B member 1)
- PKD1L1-AS1 (PKD1L1 antisense RNA 1)
- PLEK (pleckstrin)
- PLIN2 (perilipin 2)
- PLK3 (polo like kinase 3)
- PML (PML nuclear body scaffold)
- POU2F2 (POU class 2 homeobox 2)
- PRKCB (protein kinase C beta)
- PRTN3 (proteinase 3)
- PTCH1 (patched 1)
- PTGER3 (prostaglandin E receptor 3)
- RBFA (ribosome binding factor A)
- RDH16 (retinol dehydrogenase 16)
- RNF126P1 (ring finger protein 126 pseudogene 1)
- RYR2 (ryanodine receptor 2)
- S100A8 (S100 calcium binding protein A8)
- SCN8A (sodium voltage-gated channel alpha subunit 8)
- SDS (serine dehydratase)
- SH2D3A (SH2 domain containing 3A)
- SIGLEC7 (sialic acid binding Ig like lectin 7)
- SIRT5 (sirtuin 5)
- SLC1A7 (solute carrier family 1 member 7)
- SLC7A11 (solute carrier family 7 member 11)
- SLN (sarcolipin)
- SPTAN1 (spectrin alpha, non-erythrocytic 1)
- SRSF7 (serine and arginine rich splicing factor 7)
- TAP2 (transporter 2, ATP binding cassette subfamily B member)
- TASL (TLR adaptor interacting with endolysosomal SLC15A4)
- TMBIM1 (transmembrane BAX inhibitor motif containing 1)
- TNFRSF10C (TNF receptor superfamily member 10c)
- TNFRSF11B (TNF receptor superfamily member 11b)
- TTLL1 (TTL family tubulin polyglutamylase complex subunit L1)
- VIPR2 (vasoactive intestinal peptide receptor 2)
- ZNF528 (zinc finger protein 528)
- ZNF695 (zinc finger protein 695)
- ZSCAN18 (zinc finger and SCAN domain containing 18)

Decreased expression (99):
ABI3BP, AFAP1, ALDOAP2, AOC3, ARC, ARHGAP24, ASIC2, BEGAIN, BET1L, C1orf21, C3orf18, CCDC9, CD14, CLEC4E, CSTA, CT62, DGAT1, DNAJA4, EFNA3, ELL, EPPK1, ESM1, FAM76A, FLT4, FSHB,
FXYD5, GLB1L, GPR143, GPR15, GRIP2, H3C1, HDAC5, HEXA-AS1, HOXB2, HOXB3, HSD17B3, IFT54, IRF2BP1, ITIH2, KCNIP2, KLHL28, LDB2, LHX1, LPAR4, LSP1, MAPK10, MBTD1, MDFI, MIP, MIR600HG,
MRM1, MS4A5, NECAB2, NME5, NRL, ONECUT2, PAK3, PALM, PCBP3, PCDHGA11, PCDHGA9, PLA2G4C, PLEKHG6, PLEKHO2, POU3F4, PRDM12, PROM1, PRSS53, QPCT, RAD54L2, RETN, RNF122, SCG5, SEC14L5, SERPINA7,
SERPINB8, SH3TC1, SLC10A1, SLC25A23, SLC6A11, SNTG1, SNX29, SULT2B1, TCTN2, TDRD12, TENT5C, TLR2, TMEM53, TMEM8B, TRAIP, TRMT9B, TTPA, TUBB1, VIPR1, VPS39, WNT8B, XDH, ZNF112, ZNF613

Set: erastin-6412
